Organism: Mus musculus
Source: Enrichr library HDSigDB Mouse 2021
Set type: gene signatures collected for Huntington's disease research
Resource: https://www.hdinhd.org/

Genes (143):
- Memo1 (mediator of cell motility 1)
- Ntm (neurotrimin)
- Ptpn5 (protein tyrosine phosphatase, non-receptor type 5)
- Pradc1 (protease-associated domain containing 1)
- Prkcb (protein kinase C, beta)
- Sec14l1 (SEC14-like lipid binding 1)
- Ccnl1 (cyclin L1)
- Foxo1 (forkhead box O1)
- Msrb2 (methionine sulfoxide reductase B2)
- Gpm6b (glycoprotein m6b)
- Atl2 (atlastin GTPase 2)
- Sema7a (sema domain, immunoglobulin domain (Ig), and GPI membrane anchor, (semaphorin) 7A)
- Crebzf (CREB/ATF bZIP transcription factor)
- Jun (Jun proto-oncogene, AP-1 transcription factor subunit)
- Atp2b2 (ATPase, Ca++ transporting, plasma membrane 2)
- Gamt (guanidinoacetate methyltransferase)
- Sez6l2 (seizure related 6 homolog like 2)
- Atp2a2 (ATPase, Ca++ transporting, cardiac muscle, slow twitch 2)
- Foxp1 (forkhead box P1)
- Trim2 (tripartite motif-containing 2)
- Cx3cl1 (C-X3-C motif chemokine ligand 1)
- Lynx1 (Ly6/neurotoxin 1)
- Mbp (myelin basic protein)
- Tmem158 (transmembrane protein 158)
- Gpd1 (glycerol-3-phosphate dehydrogenase 1 (soluble))
- Arc (activity regulated cytoskeletal-associated protein)
- Dusp14 (dual specificity phosphatase 14)
- Slmap (sarcolemma associated protein)
- Myt1l (myelin transcription factor 1-like)
- Gab1 (growth factor receptor bound protein 2-associated protein 1)
- Rasd2 (RASD family, member 2)
- Hsp90b1 (heat shock protein 90, beta (Grp94), member 1)
- Gja1 (gap junction protein, alpha 1)
- Ryr1 (ryanodine receptor 1, skeletal muscle)
- Fbxw11 (F-box and WD-40 domain protein 11)
- Coch (cochlin)
- Rnf112 (ring finger protein 112)
- Rasgrp2 (RAS, guanyl releasing protein 2)
- Mrpl39 (mitochondrial ribosomal protein L39)
- Tnnt2 (troponin T2, cardiac)
- Egr1 (early growth response 1)
- Cnr1 (cannabinoid receptor 1)
- Itpka (inositol 1,4,5-trisphosphate 3-kinase A)
- B9d1 (B9 protein domain 1)
- Pmepa1 (prostate transmembrane protein, androgen induced 1)
- Igfbp4 (insulin-like growth factor binding protein 4)
- Tesc (tescalcin)
- Tgfa (transforming growth factor alpha)
- Myo18a (myosin XVIIIA)
- Adora1 (adenosine A1 receptor)
- St8sia3 (ST8 alpha-N-acetyl-neuraminide alpha-2,8-sialyltransferase 3)
- Atad2b (ATPase family, AAA domain containing 2B)
- Nnat (neuronatin)
- Ier5 (immediate early response 5)
- Cwc27 (CWC27 spliceosome-associated protein)
- Ebpl (emopamil binding protein-like)
- Cntn6 (contactin 6)
- Mal (myelin and lymphocyte protein, T cell differentiation protein)
- Dmkn (dermokine)
- Ppp1r1b (protein phosphatase 1, regulatory inhibitor subunit 1B)
- Copg1 (coatomer protein complex, subunit gamma 1)
- Rgs4 (regulator of G-protein signaling 4)
- Ahcyl1 (S-adenosylhomocysteine hydrolase-like 1)
- Chn1 (chimerin 1)
- Atp1a2 (ATPase, Na+/K+ transporting, alpha 2 polypeptide)
- Lage3 (L antigen family, member 3)
- Ppp1r3c (protein phosphatase 1, regulatory subunit 3C)
- Asl (argininosuccinate lyase)
- Cplx1 (complexin 1)
- Plxdc1 (plexin domain containing 1)
- Gprc5b (G protein-coupled receptor, family C, group 5, member B)
- Smad7 (SMAD family member 7)
- Zswim7 (zinc finger SWIM-type containing 7)
- Oxld1 (oxidoreductase like domain containing 1)
- Mkrn1 (makorin, ring finger protein, 1)
- Shank3 (SH3 and multiple ankyrin repeat domains 3)
- Pfkp (phosphofructokinase, platelet)
- Acly (ATP citrate lyase)
- Kcnab1 (potassium voltage-gated channel, shaker-related subfamily, beta member 1)
- Rgs19 (regulator of G-protein signaling 19)
- Cks1b (CDC28 protein kinase 1b)
- Cacna2d3 (calcium channel, voltage-dependent, alpha2/delta subunit 3)
- Bzw1 (basic leucine zipper and W2 domains 1)
- Camk4 (calcium/calmodulin-dependent protein kinase IV)
- Abca3 (ATP-binding cassette, sub-family A member 3)
- Cryab (crystallin, alpha B)
- Gabrd (gamma-aminobutyric acid (GABA) A receptor, subunit delta)
- Gpr83 (G protein-coupled receptor 83)
- Fkbp1b (FK506 binding protein 1b)
- Hsph1 (heat shock 105kDa/110kDa protein 1)
- Tceal5 (transcription elongation factor A (SII)-like 5)
- Klc1 (kinesin light chain 1)
- Tbc1d8 (TBC1 domain family, member 8)
- Ppp1r1a (protein phosphatase 1, regulatory inhibitor subunit 1A)
- Cacng4 (calcium channel, voltage-dependent, gamma subunit 4)
- Egr2 (early growth response 2)
- Arpp19 (cAMP-regulated phosphoprotein 19)
- Npas2 (neuronal PAS domain protein 2)
- Hlf (HLF transcription factor, PAR bZIP family)
- Arl6ip4 (ADP-ribosylation factor-like 6 interacting protein 4)
- Pde10a (phosphodiesterase 10A)
- Cnp (2',3'-cyclic nucleotide 3' phosphodiesterase)
- Rgs9 (regulator of G-protein signaling 9)
- Coro2b (coronin, actin binding protein, 2B)
- Cds2 (CDP-diacylglycerol synthase 2)
- Clic4 (chloride intracellular channel 4)
- Rasgrp1 (RAS guanyl releasing protein 1)
- Apc (APC, WNT signaling pathway regulator)
- B3gnt2 (UDP-GlcNAc:betaGal beta-1,3-N-acetylglucosaminyltransferase 2)
- Sin3b (transcriptional regulator, SIN3B (yeast))
- Strn (striatin, calmodulin binding protein)
- Pde1b (phosphodiesterase 1B, Ca2+-calmodulin dependent)
- Kcnip2 (Kv channel-interacting protein 2)
- Slc4a4 (solute carrier family 4 (anion exchanger), member 4)
- Tmem245 (transmembrane protein 245)
- Dpysl4 (dihydropyrimidinase-like 4)
- Epb41l3 (erythrocyte membrane protein band 4.1 like 3)
- Sdhaf1 (succinate dehydrogenase complex assembly factor 1)
- Itpr1 (inositol 1,4,5-trisphosphate receptor 1)
- Htra1 (HtrA serine peptidase 1)
- Mad2l1 (MAD2 mitotic arrest deficient-like 1)
- Tceal3 (transcription elongation factor A (SII)-like 3)
- Rarb (retinoic acid receptor, beta)
- Hrh3 (histamine receptor H3)
- Antkmt (adenine nucleotide translocase lysine methyltransferase)
- Gad1 (glutamate decarboxylase 1)
- Arpp21 (cyclic AMP-regulated phosphoprotein, 21)
- Csrp1 (cysteine and glycine-rich protein 1)
- Sdr42e1 (short chain dehydrogenase/reductase family 42E, member 1)
- Ndrg1 (N-myc downstream regulated gene 1)
- Nagk (N-acetylglucosamine kinase)
- Ccm2 (cerebral cavernous malformation 2)
- Pcbd2 (pterin 4 alpha carbinolamine dehydratase/dimerization cofactor of hepatocyte nuclear factor 1 alpha (TCF1) 2)
- Cdkl2 (cyclin dependent kinase like 2)
- Id4 (inhibitor of DNA binding 4)
- Penk (preproenkephalin)
- Pcdhb18 (protocadherin beta 18)
- Lsm1 (LSM1 homolog, mRNA degradation associated)
- Ddit4l (DNA-damage-inducible transcript 4-like)
- Homer1 (homer scaffolding protein 1)
- Gna12 (guanine nucleotide binding protein, alpha 12)
- Chst1 (carbohydrate sulfotransferase 1)
- Pigx (phosphatidylinositol glycan anchor biosynthesis, class X)

Set: Expression In Striatum From 6 Wk R6/2 HD Mice GSE1980
Study: GSE1980
